Gene set: CRCGN014_HEPG2_24H:E05
Species: Homo sapiens
Database: Harmonizome dataset Carcinogenome Chemical Perturbation Carcinogenicity Signatures
Description: tin (ii) chloride 39.6 um perturbation at 24 h in HEPG2 (Carcinogenome)
Set type: small molecule perturbation
Association: gene-small molecule perturbation associations by differential expression of gene following small molecule perturbation
Measurement: gene expression by L1000 assay

Increased expression (27):
MAP7, SQOR, CXCL2, CNPY3, MNAT1, INPP4B, C2CD2, PPP1R13B, RPL39L, STK10, NFKBIE, MAPKAPK5, AMDHD2, MAMLD1, INTS3, HERC6, IKZF1, SFTPB, TIAM1, HLA-DMA, MYLK, CASP2, STIMATE, GATA3, PIK3C2B,
KDM5A, CDPF1

Decreased expression (25):
MAPK13, ITFG1, IARS2, TLR4, CNDP2, ADI1, TP53BP2, MRPS2, LAP3, CAB39, ST6GALNAC2, SLC7A5, RPS4Y1, DERA, CD320, FHL2, GTPBP8, MRPS16, PUF60, CDC20, CDC25B, ZDHHC6, TARBP1, DDX3Y, ID2
